Set: CPC006 HT29 24H-BRD-K28907958-11.1
Species: Homo sapiens
Database: Enrichr library LINCS L1000 Chem Pert
Set type: genes differentially expressed after treatment with a drug or compound
Resource: https://clue.io/

Up-regulated or higher (126):
PTPN22 ADH5 SLC29A1 LUM DDX28 DNMT3L UBE2C CDH3 AKR1C2 ANP32A RTN3 DCAF11 ATP2C1 MEIS3P1 DRD1 PKP3 DLEC1 CAV2 CCDC59 B9D2 KIF18B HNF4G ATP1A1 CEP76 GAPDH
ATAD2 HEMK1 RPL31 TBC1D1 LAP3 RABL6 FAM53C EDEM3 ATP11A PLS1 AASS CDHR1 CENPN IRS4 ADRA2B EP300 CD81 ARHGEF3 IVNS1ABP RFX1 GUCY1B1 CCDC106 SH3BP5 DYRK2 MPC2
ADD3 CCND2 ERLIN1 CSN3 MPIG6B CDC14A TAF1A EPN2 HDGFL3 CLDN7 AGRN SLC27A3 SLC30A10 RAD50 SYK ABHD2 PLSCR2 CCL25 LOXL1 C11orf71 CHD1L SSBP2 CCDC144A NPRL3 EI24
NOS3 EGF ODR4 NTRK2 CACNA1D MT1G MTMR7 NBR1 KDM4A CARMIL1 DUSP22 PNOC AKR1B1 GABRB3 ANKRD12 MAP2K2 APOE JPT2 SLC19A4P TKFC SPACA9 CLN3 HSPH1 INTS3 BCAN
POLR3F VWA7 ESR1 BAP1 CCND1 CEP72 CDH15 NABP1 HLF GPR107 CPD PMM2 PRCP ERBB3 AKAP13 DERA EIF3M NCR3 ALOX5AP HIGD2A DYNLT1 PODXL DCAF10 SPPL2B ZC3H7B
GLRX5

Down-regulated or lower (133):
FPGT EXOSC4 TMEM242 CYB5B IARS2 CPNE3 COPB2 FLJ11292 PTPN21 DPYS ATP6V0A2 TGFBR2 ITGB4 CACNA1I ALPL AMH CTAG2 TXNL4B STAT5B ADGRB3 CLEC5A LSR CCNK CYP1A1 TRMO
NUS1P3 CCNP H2AC8 ADI1 GAP43 CTNNA1 CASP2 CACNG2 COMMD8 ATN1 HAUS7 ACTR5 NCK2 ADGRE3 DUSP3 DAXX RECK GUCY1A2 CCL5 IKBKB ANKLE2 CDH2 DPF2 DGKA ELAVL1
HAUS6 CD8B CALHM2 ADRB2 LAGE3 LINC00574 C22orf31 MAPKAPK2 SUGCT EHF CDC16 EFCAB14 CHL1 AASDHPPT CTTN ERBB2 DNAI1 WNT6 GART CHRNE ZMYM2 ADAM5 DCP1A BCL6 TJP1
CHD9 PSMG1 CPOX ADAMTS2 ASTN1 CRYBB1 CACNG1 BBLN COX7A2 DOCK9 MACF1 PSG6 GNAI1 LRRC41 CARS2 EGFR GPX1 GRB14 KIFBP PAICS DTNA ATP6V1D BLMH NUP133 NRAS
TSPAN4 AGGF1 CAPNS1 KYAT3 FOXG1 ADCY1 PRKACA LINC01565 PTK2 CAMSAP1 CYP51A1 DOT1L CMPK1 RPN1 CCDC40 KCNK15 GAS7 ANKHD1 CNOT4 BAD CD164 EFNA4 DEGS1 EIF1AX GAPDH
CDC14A CRY2 SATB1 ALAD ELF4 CYP2C9 DCAKD CCDC33
